Organism: Homo sapiens
Source: Harmonizome dataset CM4AI KOLF21J CRISPRi Gene Perturbation Atlas
Set type: gene perturbation
Association: gene-gene perturbation associations by differential expression of gene A following perturbation of gene B
Measurement: gene expression by RNA-seq

Increased expression (274):
XYLT2, PPP1R1B, RNF113A, PYDC1, NAIP, MYOCD, LRRC9, EYA4, ZFPM2, SLC30A1, TRIM32, VSTM5, RIPOR1, ZNF688, ADAMTS4, CAPN2, AK8, USP6NL, RTN1, PRSS51, ZHX3, CELA2B, CLCN4, ZNF304, LRFN1,
WRAP73, MSR1, FRRS1, NUBP1, LAMB2, UPP2, TIRAP, MEP1B, LHCGR, ADAM32, DHDH, FSIP1, MYRF, PLEKHG6, CRYAB, F5, ZNF205, ADGRE5, PIGO, CRTC2, GRHL3, NR3C1, RASL10A, ADCK1, NOXO1,
SIRT4, CEP19, CRYL1, FBLN5, SLC5A11, SLCO4C1, ABHD14A, TMEM74, ARRDC4, PARP12, SMC1B, CCDC30, NPIPA2, ZNF155, APTX, RAB3A, SOX10, UNC13D, PNMA2, RIMBP2, IQCC, MATR3, OR2AG2, DCDC2, RNF43,
DSG3, PAX5, PRKAB1, FAM90A1, NOL4, ZNF157, AHNAK, OR9H1, TLCD3B, TMEM250, WASHC1, NTMT2, POU2AF3, PLPPR4, H4C1, CBARP, ARSL, H2AC21, TMOD1, PDE4C, SAPCD1, CFAP157, SPACDR, LASP1NB, ZC3H11C,
LIPT2-AS1, DRC3, ZNG1C, MTNAP1, CRIPTO3, H2BC8, C10orf143, GREP1, H4C4, MUCL3, FNDC11, GPX2, ZNF524, CNNM1, SPDYE16, SLC12A5, SPARCL1, PRRT4, PIK3AP1, HLA-DRA, CXCL17, CIDEB, SP140, PCDHB12, TLE2,
MTNR1A, PITPNM2, DENND3, SOAT1, GLP1R, AHNAK2, BCAN, STMN3, APOBEC3B, PROX1, IGSF23, ARMC3, RAB37, MFSD1, HTR3A, CDKL4, ANKRD13A, SPDYE5, IL6R, ACBD5, DNAJC12, INHA, SCT, C11orf16, FRAT1,
GABRR3, IRGM, ODF1, C2CD4C, LIMCH1, CSRNP3, TEKT3, LIME1, DUOX1, FAM222A, C12orf60, TTBK2, PCDHGB7, TFAP2E, FNDC9, ALPK1, GTF2F1, CALCRL, GAB3, RFX5, RFX4, EFCAB6, GPR18, TCTN2, DOCK2,
SLC45A1, LOXHD1, C3orf62, KCNA5, IL24, ABI3, TM4SF18, DYNC1I2, FAM151A, ZBTB7B, MAGEH1, TIAL1, EVI2B, GCNT4, DCC, FLRT3, OCA2, P2RX1, SIAH3, PROK2, MOB3C, CPEB2, TOM1L2, HERC4, MAML2,
ABCB4, EPHA5, PLD6, TCERG1, NCR1, OIP5, AS3MT, TBC1D4, IFI27, WNK4, NRG3, CACNG6, POPDC2, CHRDL1, APLP1, GPR171, JMJD1C, CDYL2, TNMD, CDCP2, DDX51, FXYD3, CYGB, COLQ, TMC1,
GJB5, HBEGF, CCDC136, TNFSF9, TOP2B, VENTX, GPR78, NABP1, METTL18, IDNK, OGFOD2, SHISA3, MMP19, TNS2, ASIP, FITM2, JMJD7, KANK4, PRSS53, CSPG4, CYP19A1, RORC, KCNC3, MET, ME3,
MT1M, NOS2, TOMM40L, SGSH, GMIP, FAM114A2, PADI2, PADI4, PF4V1, CELSR3, PDGFB, MST1R, RSRC2, TCEAL5, THSD7A, DBN1, EPB41L4A, NWD2, KIF25, NKAIN2, CELSR2, SLC7A2, ZNF470, EBLN2

Decreased expression (192):
ZNF891, KLHL24, GRAMD2B, ACTC1, DGKD, MTG2, HEY2, MDFI, MTPAP, IQGAP3, NUDT2, BCKDHA, RFK, CREB3L1, GDF11, RMI1, BCHE, NDST2, PGAP6, TNFRSF11A, PLPPR5, ZNF518B, RBM23, BRMS1L, TMEM125,
SPRYD7, RFC1, TNIP1, COQ10A, AJUBA, ADCK2, CIC, PARP16, BTN3A3, C1orf50, ENPP5, CAMKV, CISD3, UCK1, MLLT1, TMEM92, RTN3, C9orf153, ZNF232, ZNF883, PYM1, NUDT6, MEF2B, KCNJ4, ANKRD18B,
CNTNAP3, GAA, SPINT2, SLC2A12, TRIM11, KATNB1, DDIT4L, SLC5A10, TRIM61, GCNA, CATSPERB, ASB8, TMEM263, AKAP19, HSPA5, ARMC7, XKR7, THBS1, HIP1R, PLEKHA3, GPR39, H3C12, NALF2, CFAP210, PRELID3A,
H2AC8, ADA2, PARVA, RCAN3, FASTKD3, FASTKD5, PLEKHA6, NSF, SYK, ACP5, RNF40, HCN3, CATSPERG, LRRC8C, COG1, STK26, CASP10, LAMA1, SYT13, CDC42BPG, ANKRD13D, PYROXD2, THSD7B, GSTK1, DLC1,
TAF6L, RPA3, NRK, F12, ZBTB8B, JAK2, ENOX2, FASTK, RFC4, SLC29A3, EME2, KIF9, EVA1A, SPTBN2, MOGS, RINL, SRRM3, MECOM, ZNF709, ANKAR, GP6, KIAA2013, NEDD9, RASGRP4, GRID2IP,
USE1, SAMSN1, NDEL1, U2AF1L4, MCL1, TTC27, PPP3CB, GLIPR2, ITGA5, DHRS12, THNSL1, RMDN2, COL1A2, NTF3, PLEKHF1, GADD45B, RASL11B, SIPA1, CHST2, EDNRA, AOX1, INTS5, SPON1, CAB39L, ZNF34,
LRTM1, CEP41, NRSN2, ORMDL2, TBL3, FAM110C, PLXNA4, ERLIN1, ZBTB33, PREB, GTPBP2, LEMD1, LEMD2, MMP23B, PRDM15, XPA, MSRB1, SNX11, C5orf47, OMG, SFI1, PRKG2, DOC2A, HTR2B, ZNHIT2,
APCDD1L, ZNF736, UQCR10, MBOAT1, ZNF821, AP4M1, NRBP1, ATP6V1C2, ALG11, ERAP1, ACAA1, RPP38, CYB5B, PHGDH, PLEKHA4, ZBED8, CRYBG1

Gene list: RPL19
ribosomal protein L19. Ribosomes, the organelles that catalyze protein synthesis, consist of a small 40S subunit and a large 60S subunit. Together these subunits are composed of 4 RNA species and approximately 80 structurally distinct proteins. This gene encodes a ribosomal protein that is a component of the 60S subunit. The protein belongs to the L19E family of ribosomal proteins. It is located in the cytoplasm. As is typical for genes encoding ribosomal proteins, there are multiple processed pseudogenes of this gene dispersed through the genome. [provided by RefSeq, Jul 2008] (NCBI Entrez Gene Database, 6143)
